Compound: ethambutol
Species: Homo sapiens
Database: DSigDB
Evidence: expression signature from Connectivity Map microarrays

Down in HL60 cells (1):
KTN1

Down in PC3 cells (1):
APP
